Ikbkb KO mouse GSE30049 sample 2246
Mus musculus, Enrichr library Gene Perturbations from GEO

Study: GSE30049
Set type: genes differentially expressed after knockdown, knockout, mutation or overexpression of the named gene
Resource: http://www.ncbi.nlm.nih.gov/geo/

Up-regulated or higher (297):
1810010H24Rik, 1810064F22Rik, AA986860, Abhd14b, Ace, Ackr1, Acss2, Adgrl4, Adrb2, Adss1, Ager, Ahsp, AI182371, Akap5, Akr1c14, Aldh1a7, Ang, Aox3, Apobec3, Apod, Aqp5, Asah1, Atp1b1, Atp6v0d2, Atp6v1c2,
Atp7b, Atp8b1, AU021092, Baiap2l1, BC035947, BC051142, Bcan, Bend7, Bst1, C6, C730037M02Rik, Calcrl, Camk2b, Catspere2, Cbr2, Cbx7, Ccdc141, Cd300lg, Cdc50b, Cecr2, Ces1d, Chchd10, Chil3, Chrm2, Ciart,
Cirbp, Ckmt1, Clic3, Clic5, Coa8, Cox6a2, Cpm, Ctsk, Cxcl12, Cxcl15, Cyb5r3, Cyp2a5, Cyp2b10, Cyp2d22, Cyp2f2, Cyp3a13, Cyp4b1, Cyyr1, D730005E14Rik, Dcn, Depp1, Dram1, Dubr, Dusp1, Ear1,
Ear6, Ednra, Ehd3, Eif1ad6, Elapor1, Elapor2, Elf5, Emcn, Entpd1, Entrep1, Epas1, Epdr1, Etv1, Fabp4, Fam177a, Fbxo44, Fcamr, Filip1, Fmo2, Fpr1, G730007D18Rik, Gabre, Gfra2, Glrx, Glul,
Gm10484, Gm14305, Gm14430, Gm14434, Gm14632, Gm3579, Gm4956, Gm6133, Gpihbp1, Gpr146, Gprc5a, Gpx3, Gramd2a, Gsta3, Gstk1, Gstt3, Hba-a1, Hbb-b1, Hbb-bt, Hc, Herpud1, Hgsnat, Hoga1, Hopx, Hp,
Htr2c, Igk-V1, Igkv4-91, Igkv6-15, Igkv8-30, Igkv9-120, Inmt, Insig1, Itga7, Itga9, Kcnj13, Kcnj15, Kcnj2, Khk, Klk14, Ldhb, Lgi3, Lipf, Liph, Lipo1, LOC100038947, Lrg1, Lrrn1, Ly6c1, Lypd6b,
Lyz2, Mall, Mfsd2a, Mir127, Mir145a, Mir22, Mir30a, Mlc1, Mme, Ms4a4d, Ms4a8a, Mtfr1l, Muc1, Myh7, Myo3b, Naip7, Napsa, Nbea, Ndrg2, Nkd1, Nox4, Npnt, Npr2, Ear2, Nrbp2,
Nrp1, Ntrk2, Nxpe2, Nxpe4, Or2aj5, Or2aj6, Or8b53, Orm1, Orm3, P2ry2, Pak6, Palmd, Pcx, Pde8b, Pdgfra, Pdlim2, Pdpn, Per1, Per2, Per3, Pik3c2g, Plac9, Pmvk, Potefam3a, Ppargc1a,
Ppp1r14a, Prdx6, Pmp22, Rab11fip2, Rab27a, Rab3c, Rac3, Rasgef1a, Rasl12, Rassf2, Reg3g, Rerg, Rgcc, Rgs5, Ripply3, Ros1, S100g, S1pr1, Samd9l, Scgb1a1, Scgb3a1, Scnn1a, Scnn1b, Scnn1g, Sec14l3,
Selenbp1, Selenbp2, Serinc2, Serinc5, Sftpa1, Sftpb, Sftpd, Sgpp2, Sik1, Slc15a1, Slc15a2, Slc16a12, Slc19a3, Slc24a4, Slc25a16, Slc25a43, Slc26a8, Slc26a9, Slc34a2, Slc35a5, Slc35g1, Slc37a1, Slc39a10, Slc40a1, Slc44a3,
Slc4a11, Slc4a5, Slc68a1, Slc7a5, Snhg11, Snord53, Snx29, Xdh, Sort1, Spag11b, Sparcl1, Spmip4, Srgn, Srp54c, Stmn2, Sult1a1, Susd2, Susd4, Svopl, Tacstd2, Taf9b, Tfcp2l1, Tinagl1, Tlr5, Tmem116,
Tmem163, Tmem254, Tmem50b, Tmprss4, Trim12a, Trim30d, Trp53i11, Trpm6, Trpv6, Tspan2, Tstd2, Ttc9, Txnrd3, Usp2, Veph1, Vipr2, Vstm2a, Zbtb16, Zbtb42, Zc3h6, Zfp125, Zfp185

Down-regulated or lower (303):
2610524H06Rik, 5730471H19Rik, 5830417I10Rik, Acnat1, Acot12, Acoxl, Acsl3, Adgrg7, Agmo, Agr2, Ahcy, Alb, Alox15, Amph, Ang5, Ankrd1, Anln, Apoa1, Apob, Apoc2, Arhgap11a, Aspm, Atoh1, Aurka, Aurkb,
B3gnt7, BC018473, Birc5, Bpifb2, Brix1, Bub1, Bub1b, Ca2, Cacybp, Calml4, Ccdc34, Ccna2, Ccnb1, Ccnb2, Ccne1, Ccnf, Cd177, Cd3g, Cd55b, Cdc20, Cdca3, Cdca5, Cdca7, Cdca8, Cdh17,
Cdh2, Cdk1, Cdkn3, Ceacam10, Cenpa, Cenpe, Cenpf, Cenpi, Cenpm, Cenpq, Cep192, Cep55, Ces1c, Cfi, Chek1, Chl1, Cibar1, Cip2a, Ckap2, Cks2, Cldn6, Clmp, Cltrn, Ctxn1, Cxcl5,
Dbf4, Dck, Dcpp1, Dcpp2, Ddah1, Ddc, Depdc1a, Dhfr, Dhrs9, Dlgap5, Dtl, E2f8, Ect2, Enpp1, Ereg, Esco2, Espl1, Eya4, F2, Fermt1, Fgb, Fignl1, Fjx1, Fmo1, Gbp4,
Gdpd3, Gfpt2, Gm10825, Gm6195, Gnal, Gpa33, Gpr75, Gpsm2, Gtf2e2, Guca2a, Gzmd, H19, H1f3, H1f5, H2-Eb2, H2ac15, H2bc13, H2bc14, H2bc3, H2bc7, H3c15, Has2, Hells, Hmgcs2, Hmmr,
Hnf4a, Homer2, Hpx, Hsd3b2, Hsph1, Htra4, Id1, Ift70a2, Ift70b, Igfbp4, Ighm, Ighv1-72, Igk-V28, Igkv1-117, Igkv1-135, Igkv10-96, Igkv5-43, Igsf23, Iho1, Il22ra1, Il23a, Inha, Ints2, Iqgap2, Iqgap3,
Itga2, Itih2, Jchain, Jpt1, Kbtbd6, Kif11, Kif15, Kif18a, Kif20b, Kif22, Kif23, Kif2c, Klk1b22, Knl1, Knstrn, Kntc1, Lgr4, LOC435333, Lrmda, Lsm3, Ly6d, Ly6i, Lypd8, Lyz1, Mad2l1,
Mastl, Mcm2, Mcm7, Mela, Mex3a, Mfap1b, Mfge8, Mis18bp1, Mki67, Mmp13, Morc4, Morn4, Moxd1, Mycn, Ncam1, Ncapg, Ncaph, Ncs1, Neil3, Neto2, Nme1, Nnat, Nop58, Nr1h5, Nuf2,
Nusap1, Onecut2, Pclaf, Pf4, Phgdh, Pimreg, Pipox, Pla2g7, Plac8, Plch1, Plk1, Pnliprp1, Pole, Pole2, Polr1b, Rbp4, Prim1, Prom2, Prr11, Ptgs2, Pthlh, Pvt1, Pycr1, Racgap1, Rad54b,
Rap1gap2, Retnlb, Retnlg, Rhobtb3, Rida, Rnase2a, Rpa3, Rrm1, Rrm2, S100a6, Sack1d, Scgb3a2, Sgo1, Shcbp1, Ska2, Ska3, Skp2, Slc26a4, Slc38a1, Slc7a11, Slfn8, Smarca1, Smc2, Smo, Snora33,
Snora34, Snora65, Snora73a, Snora73b, Snord118, Snord14d, Snrpe, Sox4, Spag5, Spc25, Spink1, Spink5, Srd5a1, Stard4, Steap4, Stil, Stmn1, Stra6, Stra8, Taf15, Tbc1d31, Tdo2, Tex52, Tfap2b, Tff3,
Ticrr, Timp1, Tm4sf4, Tm4sf5, Tnip3, Top2a, Tpx2, Trim59, Trip13, Ttk, Ttr, Tvp23a, Ube2c, Ugt2b34, Ugt8a, Vcam1, Vcan, Vil1, Vnn1, Vsig1, Wnk3, Wsb1, Rad51, Zdhhc2, Zfp146,
Zfp605, Zfp949, Zfta
